AF-80-GK24_1uM
Homo sapiens, Harmonizome dataset NIBR DRUG-seq U2OS MoA Box Gene Expression Profiles

Dose=1uM, cyclo[Abu-Sar-N(Me)xiIle-Val-N(Me)Leu-Ala-D-Ala-N(Me)Leu-N(Me)Leu-N(Me)Val-N(Me)Bmt(E)] (Novartis, 11722246)

Link: https://pubchem.ncbi.nlm.nih.gov/compound/11722246
Set type: drug perturbation
Association: gene-drug perturbation associations by differential expression of gene following drug perturbation
Measurement: gene expression by RNA-seq

Increased expression (148):
SEC61A1, SSR4, P4HB, TMEM258, CST3, TRIM56, PYCR1, EIF4EBP1, RHOG, PHPT1, RPS5, KRT81, PRAF2, OLFML3, FAU, RPL18A, CALR, NDUFA11, CDC20, GNA12, SELENOM, MYDGF, RABAC1, COX8A, FADS2,
POLR2L, RPS15, SLC3A2, UQCR11, SNRPB, APEH, CTSD, PPDPF, COX6B1, TRMT112, C19orf33, BEST4, SNRPD2, C12orf57, AP2S1, ECHS1, ROMO1, RPL37A, RPL15, TIMP1, MBOAT7, KRT17, MMP14, MRC2, RPL28,
FTL, TNIP1, VTA1, NDUFA3, CTSA, ARPC1B, ATOX1, MT1E, MYL12B, MAN2B1, TPSB2, MCM4, HMGA1, AXL, CRTAP, SCAMP3, PTOV1, GRN, PGRMC2, HSD17B10, MICOS13, PPIB, PSMD12, EIF5AL1, M6PR,
P3H1, RNF145, PLXNB2, EIF6, SLC52A2, PFN1, LMNA, SLC1A5, CDK2AP2, SLC7A11, YIF1A, SNX8, SCAND1, FDX2, MICALL1, LGALS1, NCLN, LAS1L, MVP, NDUFB10, TMEM214, NOP10, EDEM2, DDIT4, FAM50A,
APRT, IFITM3, PRMT2, TMEM101, GSDMD, ANXA6, DDRGK1, KLHL35, CLPTM1, PHF5A, CSNK2B, GFOD1, CSNK1E, NCSTN, PASD1, LGALS3BP, MPG, SRMS, HM13, NVL, SNRPA, BSG, AEBP1, PQBP1, FKBP2,
ASPSCR1, CARM1, PDE4A, ZYX, SF3B6, ITGAX, FXYD5, NIBAN2, PLCD1, GPR137, ZNRD2, YIF1B, NTMT1, CIB1, EIF2B3, SDC4, EHD4, RPL35A, SLC4A4, INO80D, COX5B, CHPF, PRPF8

Decreased expression (278):
PGK1, NCOA3, POP5, CBX1, ID1, RPL34, EEF1A1, ACTG1, ITGB1BP1, DNAJA1, NME1-NME2, PRPSAP1, MAF, AGO2, PSMC3IP, RPS20, CCT6A, CBX8, DHRS2, EIF4G2, RPL3, RPL30, TMA7, HNRNPAB, RPL9,
DNMT1, TADA3, DHX38, CHCHD2, RPL11, SUMO2, ZBED4, SYNGAP1, JPT1, USP9X, RPS17, PARK7, ANXA2, UBAC1, MPLKIP, HNRNPD, RPL4, ATP5PF, PRELID3B, DYNLL1, SNRPC, RTF2, PRDM11, RPLP0, FOXP1,
ELAVL1, STMN1, MTCH1, DCP1A, WDR33, ATP5MC3, MMADHC, STRBP, RPL12, PSMD8, HINT1, RPL27A, RPS23, USP5, RSL24D1, EIF3I, HMGB2, TUBA1B, RPS4X, PPP2CB, CREB3L1, FAM47E-STBD1, GNAS, RCCD1, RPL7A,
COA4, LSM1, LSM4, PWWP3A, LAPTM4B, COA6, PTMA, ZWINT, NCBP2AS2, SDR39U1, RGS9BP, RPS12, MAEA, ADAM9, EIF5, ARPC2, GFM2, CTNNA1, FAM156B, SDK1, SLC25A15, ALDH6A1, EBPL, RNF44, RBMS1,
KHDRBS3, NUDT19, SLC19A1, CYTH2, DEF8, MRPL53, LAMTOR5, TAF9, DBI, VIM, FAM168B, RPL6, QSER1, SPPL2A, SMIM10L1, RPS8, GHITM, COMMD6, DENR, NUP62, SMARCA5, KTN1, RPL27, ERO1A, NBEAL1,
RPS27A, CDK5RAP3, NPC2, MRPL20, MAGEA4, TOMM40L, RPL32, TRIR, ENY2, CLTA, RPL14, TFDP1, XRCC6, SLC25A5, NPM1, CHTF18, GNPTAB, RPL39L, FKBP5, DCTPP1, GRB2, ZNF496, CALM2, RRM2, MCC,
HSPA1A, USP34, COX6C, DCAF4, SUGCT, NOLC1, MRPL3, CCDC142, NLRP2B, KRT10, KIF4A, LIN7C, TMEM97, EIF2S1, EIF3B, RBM19, NNMT, MAPRE1, CHST10, STAU1, RAB34, JPT2, CBX2, ID3, TOMM34,
YBX1, EEF1D, CLSPN, GOLM1, TXNL4A, COL5A1, RAN, SLC25A37, TPM1, EIF3H, TSPYL5, MED13, MCM3, PXMP2, NONO, SMARCB1, SIVA1, GGA3, FKBP1B, TMEM106C, CDKN3, LSM10, NIN, C14orf119, ARHGAP10,
NKTR, AURKA, RACK1, NDUFAB1, MPHOSPH10, CENPM, COTL1, TMED5, FEN1, POMT1, PSMD9, MN1, STX3, ANAPC11, CUTA, RBPJ, HMGB3, RPS3, SCLY, ANKLE2, UBE2S, TMEM116, TOMM7, ADA, GSTZ1,
ATN1, NDN, MAPK1, NDUFA10, STX8, CLPTM1L, PPIA, PCLAF, LAYN, SYNJ2BP, MKRN2, CENPW, CKS1B, REXO2, PKM, HMGA2, POLR3E, PEA15, ATP5F1B, ZNF410, FAM111A, PBK, KLHL18, GSN, NAA60,
RPL35, TGFBI, GXYLT1, COX7A2, ZNF207, CYB5A, MAGEA1, VPS72, GNPNAT1, COL7A1, CARMIL2, LDHB, BOD1, SLC25A26, ATP5PO, MFAP1, NENF, LEPROTL1, RPS26, MUSK, OSBPL10, RDX, BTN3A3, CCNK, TUBGCP2,
PSMG2, TUBB2B, POMP
